Organism: Homo sapiens
Source: Harmonizome dataset Tahoe Therapeutics Tahoe 100M Perturbation Atlas
Set type: drug perturbation
Association: gene-drug perturbation associations by differential expression of gene following drug perturbation
Measurement: gene expression by RNA-seq

Increased expression (100):
- PTGS2 (prostaglandin-endoperoxide synthase 2)
- NAMPT (nicotinamide phosphoribosyltransferase)
- GBE1 (1,4-alpha-glucan branching enzyme 1)
- TRIO (trio Rho guanine nucleotide exchange factor)
- SOD2 (superoxide dismutase 2)
- HSP90B1 (heat shock protein 90 beta family member 1)
- CXCL8 (C-X-C motif chemokine ligand 8)
- CANX (calnexin)
- CD109 (CD109 molecule)
- FN1 (fibronectin 1)
- FNDC3B (fibronectin type III domain containing 3B)
- NPM1 (nucleophosmin 1)
- RBPJ (recombination signal binding protein for immunoglobulin kappa J region)
- SPAG9 (sperm associated antigen 9)
- ASPH (aspartate beta-hydroxylase)
- PTK2 (protein tyrosine kinase 2)
- PLOD2 (procollagen-lysine,2-oxoglutarate 5-dioxygenase 2)
- HSPA5 (heat shock protein family A (Hsp70) member 5)
- BIRC6 (baculoviral IAP repeat containing 6)
- ERO1A (endoplasmic reticulum oxidoreductase 1 alpha)
- SQSTM1 (sequestosome 1)
- HELZ (helicase with zinc finger)
- FAM13A (family with sequence similarity 13 member A)
- AHR (aryl hydrocarbon receptor)
- ZNF292 (zinc finger protein 292)
- HSP90AB1 (heat shock protein 90 alpha family class B member 1)
- P4HA1 (prolyl 4-hydroxylase subunit alpha 1)
- SPTBN1 (spectrin beta, non-erythrocytic 1)
- RBM39 (RNA binding motif protein 39)
- ITGA2 (integrin subunit alpha 2)
- RICTOR (RPTOR independent companion of MTOR complex 2)
- UBR5 (ubiquitin protein ligase E3 component n-recognin 5)
- MYH9 (myosin heavy chain 9)
- CALU (calumenin)
- TMEM156 (transmembrane protein 156)
- CDC73 (cell division cycle 73)
- SLC5A3 (solute carrier family 5 member 3)
- GRB10 (growth factor receptor bound protein 10)
- PGK1 (phosphoglycerate kinase 1)
- DCBLD2 (discoidin, CUB and LCCL domain containing 2)
- TXNIP (thioredoxin interacting protein)
- TAS2R14 (taste 2 receptor member 14)
- RAD21 (RAD21 cohesin complex component)
- APP (amyloid beta precursor protein)
- TXNRD1 (thioredoxin reductase 1)
- MAP4K4 (mitogen-activated protein kinase kinase kinase kinase 4)
- UBA6 (ubiquitin like modifier activating enzyme 6)
- CTNNA1 (catenin alpha 1)
- MTR (5-methyltetrahydrofolate-homocysteine methyltransferase)
- PPP2R2A (protein phosphatase 2 regulatory subunit Balpha)
- TMSB4X (thymosin beta 4 X-linked)
- ESYT2 (extended synaptotagmin 2)
- SMYD3 (SET and MYND domain containing 3)
- PJA2 (praja ring finger ubiquitin ligase 2)
- KDM3A (lysine demethylase 3A)
- ATP1B1 (ATPase Na+/K+ transporting subunit beta 1)
- DST (dystonin)
- PLEKHA5 (pleckstrin homology domain containing A5)
- MARCHF6 (membrane associated ring-CH-type finger 6)
- HNRNPU (heterogeneous nuclear ribonucleoprotein U)
- CENPF (centromere protein F)
- KDM5B (lysine demethylase 5B)
- USP34 (ubiquitin specific peptidase 34)
- DENND5B (DENN domain containing 5B)
- SEC23A (SEC23 homolog A, COPII component)
- TPR (translocated promoter region, nuclear basket protein)
- UBC (ubiquitin C)
- RANBP2 (RAN binding protein 2)
- XPO1 (exportin 1)
- ANKRD11 (ankyrin repeat domain 11)
- TPM3 (tropomyosin 3)
- BNIP3L (BCL2 interacting protein 3 like)
- PRELID2 (PRELI domain containing 2)
- OGA (O-GlcNAcase)
- YME1L1 (YME1 like 1 ATPase)
- GFPT1 (glutamine--fructose-6-phosphate transaminase 1)
- ENO1 (enolase 1)
- PSMD14 (proteasome 26S subunit, non-ATPase 14)
- FAT1 (FAT atypical cadherin 1)
- SLC2A3 (solute carrier family 2 member 3)
- SUCO (SUN domain containing ossification factor)
- APLP2 (amyloid beta precursor like protein 2)
- LIFR (LIF receptor subunit alpha)
- PLIN2 (perilipin 2)
- LCORL (ligand dependent nuclear receptor corepressor like)
- ERRFI1 (ERBB receptor feedback inhibitor 1)
- MGAT5 (alpha-1,6-mannosylglycoprotein 6-beta-N-acetylglucosaminyltransferase)
- CYP1B1 (cytochrome P450 family 1 subfamily B member 1)
- CALM2 (calmodulin 2)
- COPA (coat protein complex I subunit alpha)
- BZW1 (basic leucine zipper and W2 domains 1)
- AFF4 (ALF transcription elongation factor 4)
- TTC3 (tetratricopeptide repeat domain 3)
- MACF1 (microtubule actin crosslinking factor 1)
- INSIG2 (insulin induced gene 2)
- MAP3K2 (mitogen-activated protein kinase kinase kinase 2)
- SMAD3 (SMAD family member 3)
- PDIA6 (protein disulfide isomerase family A member 6)
- NBAS (NBAS subunit of NRZ tethering complex)
- ANXA5 (annexin A5)

Decreased expression (100):
FTL, TMSB10, GAPDH, MT2A, RPL37A, RPS19, RPL35A, NTN4, RPS12, RPL26, RPLP2, RPS27, RPL31, RPLP1, RPL36, PTMA, RPL9, VCL, EXT1, RPS8, RPL23, RPL12, RPL19, RPS3, NRP1,
VIM, HLA-B, S100A9, RPS21, PALLD, AKAP9, RPS27A, RPL28, HMGA1, KSR1, RPL37, TPT1, ENO2, RPS17, RPS6, UQCRB, RACK1, RPL18, RPS25, FTH1, IFI27, LOC102724023, RPL36A, RPL5, EGR1,
RPL35, RPS16, PITPNC1, GNAS, RPS14, RPL11, FHL2, RPS29, RPL34, RPL36AL, ZCCHC7, HS2ST1, RPL27, COXFA4, RPS20, PFN1, INTS6, GLCCI1, SEPTIN9, VMP1, ATP5F1E, LUC7L3, RAB10, PHLDA1, RPL30,
SERF2, ADAM8, RPS13, DUSP16, SSR4, RPL7A, AOPEP, LIMA1, ETV1, RPS11, RPL21, NACA, SOX4, GPX4, RPL38, ACTG1, RIGI, PIM3, VAMP2, AHRR, UBE2R2, DLGAP4, VEGFA, MX2, CST3

Gene list: Monocrotaline_SW 900
Monocrotaline perturbation in SW 900 cell line (Tahoe Therapeutics)
